# fenspiride-6001

Organism: Homo sapiens
Source: Harmonizome dataset CMAP Signatures of Differentially Expressed Genes for Small Molecules
Set type: small molecule perturbation
Association: gene-small molecule associations by differential expression of gene following small molecule perturbation
Measurement: gene expression by microarray

Increased expression (98):
KMO, CD1C, ITGB8, SMAD5-AS1, NEURL1, IAPP, HLF, RHBDD3, HTR4, CDKN1C, BUB1, DZANK1, ACSBG1, EXTL3, LY6G6C, GPM6B, ZDHHC14, ABCB6, APOLD1, PML, RAP1GAP, SPAG6, MYL4, SEMA6B, UBXN1,
TBC1D8, ZNF646, DOCK6, TIMM17A, SH3GL3, GFOD2, HAP1, JRK, IKZF4, IRF8, KCNN1, USB1, FSCN1, SVIL, MYO15A, RAB40A, RRP12, KCNAB2, ALOX15, POU5F1B, ALDH1L1, CLSTN3, PON1, CD58, ARR3,
COL4A1, CGA, SZT2, NOX1, ETV4, UTRN, ITM2C, DDX51, APOM, MAGEA11, CTDP1, TRIM21, PIP4K2B, PHLDA1, MUC6, IDS, PBOV1, ARVCF, TSNAXIP1, RIMS2, EPHB2, HEG1, ACE2, PCNX2, STMN3,
CNTN1, YPEL1, NCKIPSD, SSPN, CCNK, HAAO, INSR, GJA9, LEPR, GUCY1A2, ADAM12, PDLIM3, MOCS1, ACTN3, KLF12, WLS, GSTP1, NOX5, LRRFIP1, DYRK1B, TCF12, FLJ11710, FCAR

Decreased expression (99):
ACSL4, ADAM23, ADGRE5, ALPK1, ALS2CL, ARHGAP45, ARHGDIB, B9D2, BCL11B, BCOR, BGLAP, CAMTA2, CCDC88C, CDON, CFD, CHST11, CLSPN, CNNM1, CPPED1, CRIP1, CRYZL1, CXXC4, DGAT1, DHX8, DNMT3A,
DSPP, EEF2KMT, FADS2, FAIM, FAM120C, FBXL15, FBXL6, FBXO31, GPC3, GTF2A1, H4C6, HOXA4, HOXC10, HOXD11, IFI6, IQSEC2, IRS1, ITPRID2, KCNK15, KDM5C, KIAA0319L, KIF18A, KLF2, KREMEN2, LIN7B,
LNPEP, LTC4S, MAGEH1, MC1R, MRAS, MRM1, NEAT1, NOCT, NOD1, NXPH4, P3H1, PCDHGB5, PGPEP1, PLA2G15, PLCB3, POLR1HASP, PPIP5K1, PYCR3, RAB11FIP5, RBL1, RFXAP, RHPN1-AS1, RIBC2, RIN1, RNASE2,
RNF126P1, RNF2, RSPH14, SAV1, SERGEF, SLC10A3, SLC12A5, SLC25A21, SLC35F5, SLC38A12, SLC8B1, SPINK4, SPRR2B, TAP1, TCTA, TMEM127, TMEM209, TOP6BL, TRAIP, TRAPPC14, UBQLN4, ZBTB48, ZMAT5, ZNF767P
